KLHL21
Homo sapiens, CM4AI KOLF21J CRISPRi Gene Perturbation Atlas, Harmonizome

Up-regulated genes (229):
PLAAT2, PGR, CLEC18B, HLA-DRA, LYL1, GRP, APOA2, AQP1, CDKL4, CASP9, KCNA4, NDP, CCDC87, ASB5, CD80, TLX2, CDK5R2, LIMS2, NFYC, ADH6, OR5P3, UTS2, MAJIN, MS4A5, SLC6A13,
NKD2, ASCL1, CLDN9, SLFN12L, MAEL, SMIM41, TMEM260, SH3RF2, ENDOU, GTSF1, LMOD3, SP8, ITIH2, F11, OTOS, ISCU, MYH7, S100G, PON1, SPAM1, CFAP97D2, IL2RA, MTMR11, C8orf74, AGTR1,
TRADD, FMC1, TNFRSF11A, PLA2G12B, USP27X, PDP1, TRPM8, SCAMP2, SPMAP2L, CFI, FFAR2, EGLN1, CMTM5, MRPL47, DLK1, HLX, RNF183, RHOJ, ZNF441, RPP14, KNTC1, SLC4A4, TCEAL4, DLG1, CPHXL2,
ZNF436, CFAP44, PRODH2, PNLIP, LRCH3, SLC47A1, PNMA8C, ONECUT3, XPNPEP2, TTLL5, MFAP5, SAMD5, CRYGB, ZNF829, EDARADD, DUSP4, P3H2, FAM9B, SMIM45, HSD17B3, ANXA8, CPB2, TCP11, KIAA1755, EXOC3L1,
TSC22D2, LY6G6F, MEIS1, EXOC1L, ZNF98, CD34, SMKR1, RTP3, GSTT4, DMRTC1B, THEMIS, TPRX1, COPZ2, TLR7, PIK3R6, KLK12, DNASE1L3, KCNT1, NXF3, TMBIM4, TAS1R1, TAS2R31, DYRK1B, FOLR1, XAF1,
DTD2, NR5A1, CATSPERZ, IL1B, ZC3H12D, MMP3, ZNF835, TMPRSS7, RGS10, FSHR, IRF5, CIB2, NPIPB8, TEN1, TMEM217, KCTD11, RGS13, UGT2A1, NOL6, OR13A1, GALNT5, OR51M1, EFCAB12, SCRT1, C20orf204,
TARBP2, MOGAT3, ABCA8, PKDREJ, WFDC6, UNC45B, CRYBA1, VTI1B, GAD1, UPK1B, C15orf40, DPPA3, CLEC5A, CELA3A, MNMIP1, PTGFR, MUC19, CACNA1S, SULT6B1, FAM240C, NEU4, C5orf46, MPPED1, GFRA2, IKBKE,
SMIM31, POLE2, TEKT2, CARD18, OTP, TAS1R2, GOLGA8M, CXCL1, GPR150, KCNS1, PHF23, IDI2, MBP, HRH4, PAX6, PPBP, TBX22, TDRD12, MAB21L3, FOSL1, IMPG1, CASP5, DNASE1L2, CSRP3, SPEM1,
REP15, VBP1, ASCL5, C1QTNF9B, FAM216B, C1QTNF8, ADTRP, ITIH6, VMO1, LRRC31, MZB1, LYZL2, NFAM1, ZSCAN5B, ERAP2, PLIN1, RHCG, SHOX2, LTK, TERT, CYLC2, P2RY13, PAQR5, ARL13A, TSPAN1,
DZIP1L, RAMACL, GNGT1, STRC
